Gene set: GSE179693,GSE179694 4 V 1 PANOBINOSTAT HUMAN
Species: Homo sapiens
Database: Enrichr library RummaGEO DrugPerturbations 2025
Study: GSE179693, GSE179694
Set type: genes differentially expressed after treatment with a drug or compound
Resource: https://rummageo.com/

Down-regulated or lower (6):
- NUCKS1 (nuclear casein kinase and cyclin dependent kinase substrate 1)
- ATF7IP (activating transcription factor 7 interacting protein)
- NUFIP2 (nuclear FMR1 interacting protein 2)
- RYR2 (ryanodine receptor 2)
- BCLAF1 (BCL2 associated transcription factor 1)
- BAZ1B (bromodomain adjacent to zinc finger domain 1B)
